# Sarmentogenin

Organism: Homo sapiens
Source: Enrichr library LINCS L1000 Chem Pert Consensus Sigs
Set type: genes differentially expressed after treatment with a drug or compound
Resource: https://maayanlab.cloud/sigcom-lincs/#/Download

Up-regulated or higher (246):
CXCL8, RGS16, LRRFIP1, HIVEP1, PPP1R16B, COQ10B, DDX21, F2RL1, MPO, PPP1R15A, ATAD2B, GNAS, INHBB, IL1A, IL6, PMAIP1, THBS1, JUNB, TAF1D, SEC62, LIMCH1, CXCL2, TFRC, UFM1, CLIC5,
SERINC1, SPAG9, ZNF430, ARPP19, IL11, ARL8B, VEGFA, ZNF721, CD55, ZNF432, KRT7, INHBA, EGR1, PPIG, CPM, EDN1, ATXN7, BMP2, UQCRH, RSRC2, SERPINB2, CCN1, LAMTOR3, NEU1, PTBP2,
FILIP1L, MTF2, CYP1B1, CSGALNACT2, NKX2-1, CRISPLD2, ID2, SLC19A2, IL6ST, RBM25, KLF7, RIT1, FN1, PER2, CXCL3, SERPINB9, CD83, NFKBIB, ARID4B, BRD4, SC5D, NAMPT, CHIC2, FOSB, HERPUD1,
YRDC, CLU, CXCL13, TACSTD2, KLF6, EZR, MSX1, CCN2, ADGRF5, FASN, JUN, IER3, NFAT5, CST6, MAGT1, REL, JUND, APOLD1, FNBP4, NFKBIA, NAA15, IL1B, ANKRD11, RLF, EPCAM,
CCNL1, SINHCAF, SNAPC1, NDEL1, MCL1, ETS2, SWAP70, RAB11FIP1, PNN, SSR3, EFNA1, GPR183, TREM1, NR4A1, CRY1, EIF2S3, AZU1, GLA, EGR3, RRP12, SLC43A3, KIF14, TAC1, GADD45B, ZMYM5,
HBEGF, HNRNPL, MT1G, DCP1A, CCL19, PNISR, DMTF1, SCD5, PSPC1, FOSL2, THOC2, FBN2, SAT1, ATP1B3, MAFG, PER1, KDM6B, DUSP8, NR4A3, FNDC3B, WEE1, F3, CHD1, GRB14, BIRC3,
THBD, GABPB1, KCNJ15, PFKFB3, CXADR, CYCS, NUP58, FOS, SDC4, ATF3, ADAMTS1, ZNF586, SQLE, STOM, NPIPB3, GPRC5A, PLAUR, EMP3, ZFP36, RND1, ELANE, CTSH, ATP2B1, CLK4, RUBCNL,
CA2, ARID5B, ICAM1, CDKN1A, PELI2, SELE, LDLR, ADM, RGS5, ACOT9, RAB7A, AKAP8L, FCN1, GOLT1B, ZBTB10, ID4, MMP9, IL7R, GNG5, MAFF, STK17A, RAB5A, CYP4B1, ASAP1, LSM5,
IER5, POLR1D, SDC2, PTX3, ZNF331, GEM, GSTM3, SLC31A2, CXCL1, UBXN7, EREG, MT1E, TIPARP, PHLDA2, ALCAM, RNASE2, BTG3, AREG, MMP19, TDG, TSC22D2, AKIRIN1, LIF, AMOTL2, RELB,
TNFAIP3, TFPI2, RAPGEF2, CXCL9, GADD45A, NR4A2, JMJD1C, TNFRSF12A, SFTPB, CCL20, CRK, PHLDA1, MDM2, RYBP, RRAS2, FASTKD5, RPS26, ZNF654, PTGS2, SRSF10, RGCC

Down-regulated or lower (242):
AZGP1, PDGFC, NEFH, IFT27, MMP7, TMEM131, CSTF2T, ZBTB14, IFI16, PRKACB, GALNT12, CBY1, CCT4, NAGK, HSPA8, STK38, JADE2, FUT8, STK10, TTLL1, JAK1, LPCAT4, FSD1, DAPK1, LDAH,
COA3, NIT1, TRMT1L, MDH1, RXRA, SLC35E2B, SPR, PSMB8, MAGED1, MUC4, TWF2, IMP3, FXYD3, PURA, AGAP1, VASH1, CBX5, KDELR3, NMRK1, LCN2, SMARCA2, AMACR, TTN, TBC1D16, ZCCHC24,
CX3CR1, PRUNE2, TFF2, BIN1, KEAP1, MYBPC1, TSLIG3A, MUC5AC, CDKN2C, STARD7, MKKS, SKP2, GATM, RARRES1, ABHD10, SIRT5, MUC5B, IDH1, SERPINB3, NMI, CEACAM5, RMI1, TRIM14, TRIB2, PLEKHF1,
APOBEC3G, PHYH, RPS4Y1, WNT5B, SIX2, NACC2, GYG1, GPX2, THYN1, PIR, CANT1, GLCE, ATMIN, SERPINB5, ADA, SLC2A10, ALDH1A1, ZFP64, C1QB, CIAO3, MSMB, B4GAT1, STEAP1, SMAD1, MYBL1,
NQO1, CDC25B, AHNAK2, STATH, NDUFA8, TST, POLR2I, ECI2, XYLT1, CLIP2, F8, LAMA4, PIK3C2B, DNAJB1, IFI35, SYNM, HPGD, SORBS1, TXNDC9, FAR2, BTN3A3, CREB3L1, PPP1R3C, DIXDC1, GALNT7,
IMPA2, WWTR1, CDC14B, NUPR1, ACTA1, SERPINB6, STK39, MSRB1, XPOT, SLF2, FAM114A1, SPATA20, CCNA2, PRSS3, ADO, ADH5, PIP4K2B, PAFAH1B1, RNF187, FCGBP, HOXA10, NIT2, MLXIP, CGRRF1, STEAP3,
BNIP3, KRT15, TBC1D31, IRAK1, ACTG2, CBS, KAZN, PSMB9, ABHD2, GCNT3, KRCC1, ALG6, BRD3OS, ZNF32, EHD3, PMVK, MSH2, UCHL1, A2M, IFIT1, NIPSNAP1, ALDH1A3, TSPO, TFF1, SOX10,
HSPA1A, TRIM29, ANPEP, PSAT1, INTS3, FADD, RUVBL1, DES, HOXB7, ALDH3A1, WNT5A, F12, L1CAM, TLE1, PRR4, FAHD2A, GAS1, NES, TRIB3, PAAF1, SPOCK1, CRISP3, CLDN10, CBR1, TSEN2,
CBR3, PSCA, FERMT1, AKR1B1, AKAP12, NHERF1, UNC13B, HMOX1, AKR1B10, ELP1, ANXA4, THAP11, AKR1C3, PFKP, CRYAB, NPRL2, RTN2, AMZ2, MB, DPYSL2, RANBP1, PRKD3, PPM1H, COG2, TSPAN8,
TMEM14A, TCN1, GMDS, ATP1A2, PTPRN2, SLC46A3, GOLM1, ASB13, GABRP, ABCF3, IQGAP2, UBL4A, PDZK1IP1, FABP7, PTGIS, SERPINE2, SACM1L
